Experiment: ZNF589 SIRNA BT549 HUMAN GSE79586 RNASEQ UP
Species: Homo sapiens
Database: ChEA3 benchmark signatures
Content: genes that go up after a single transcription factor is knocked out, knocked down or overexpressed (GEO study)

Genes (508):
BASP1, RNF38, ATP6AP1, RPN1, SKI, NT5E, ANXA2, RPL27, TPM2, TIPARP, ENTPD4, RSL24D1, MORF4L1, RPS21, RACK1, ITGA6, CD164, MT-ND3, ATP5F1E, EHD1, PBX1, RPS11, ANPEP, FKBP1A, BLTP2,
LARP1, ENTPD6, RPS19, KANK2, RPS8, DDX21, RPS23, MT-CO3, SUPT6H, PTK2, TIMP1, SURF4, UBC, MSN, LAPTM4A, VCL, STMN3, RPL39, IL13RA1, ALDH9A1, STAT3, PDIA3, SLC1A5, ARPC1A, WNK1,
CDKN1B, GNB1, CNN2, GANAB, CCNI, OSTM1, ATP1B3, RPS25, HNRNPF, ARHGEF12, EIF4A2, S100A6, TUBB4B, TTC3, EMP1, RYBP, KDM5B, COLGALT1, RPL34, MARCHF6, RPN2, GALNT18, CTSA, IPO7, APEH,
HEXB, SFRP1, PTPRK, ALCAM, TPP1, STXBP5, KIF5B, CDKN2C, EFCAB14, FBLN2, MCFD2, LY6E, ANKRD28, AP2B1, SERBP1, CAP1, PITX1, SLC35A4, IVNS1ABP, IL6ST, RPL37, UBE2V2, RRBP1, COPB2, MYOF,
RPL36AL, HSPD1, RHOBTB2, EGFR, HDGF, YWHAZ, RPS3A, NPM1, LDHA, HDAC1, CDV3, EIF5A, CAND1, APLP2, MGP, YWHAE, PRPF8, EEF2, HSP90B1, DNAJB6, RPS7, USP9X, RPL41, CAVIN1, HNRNPA3,
RPL15, MYL9, COL5A1, OLFM1, LOX, RABEP1, LAMP1, TPT1, FAT1, CLSTN1, RPS3, PYGB, DDAH1, CALM3, PEDS1, CDKN2B, SEC31A, ARHGEF10, RTN4, CDC42, ARPC1B, EXT1, POLR1G, TMEM245, RHOC,
TRAM1, CALR, GALNT10, GABARAP, EEF1G, PGAM4, VAMP3, RPL4, RPLP1, TPM1, RPS6, ACTR2, ETS1, OPN3, PLOD3, RPL7A, RPL17, PEA15, PTP4A2, NRAS, ATP6V1B2, NFIX, EEF1A1, GNAI2, ENAH,
TFRC, CAV2, PLXNA1, YBX1, G3BP1, TMEM64, MTPN, DDB1, PRSS23, CNOT7, RPL7, PICALM, HEG1, RPL3, SLC25A6, SEC61A1, GNAI3, COL6A1, RPL26, PLD3, CDKN2A, GALNT2, TPI1, CSDE1, B2M,
NECTIN3, H2AC6, CTNNA1, TFAP2A, ANXA6, COL15A1, AHCY, TGFBR2, HEATR1, WDR1, PDIA6, RPL28, ATP5F1A, PEG10, EIF4G2, ATP5F1B, NUCLEOLIN, RNASE1, COX7C, ENC1, HMGA2, KIF1C, ZHX1, ST13, ARL8B,
UBE2V1, ATP6V0E1, LDHB, TGFBI, QKI, MINK1, CTNND1, RPS24, ARPC5, RPL5, PABPC1, EIF3E, WASHC5, MAPRE1, GBA1, CFL1, RPS29, HSPA4, CCN2, SET, ADGRL2, RDH10, ZNF217, S100A11, SLIT3,
PPIA, MXRA5, GTF2I, BMP2K, ATP6V1C1, RPLP2, ANLN, LAMC1, COL3A1, ARF4, IL1R1, PPP2CB, FTH1, CRK, MCL1, RPL11, COTL1, AVL9, MYH9, RBFOX2, IQGAP1, RPS15, DSP, CNOT12, STT3B,
PRDX1, RPS13, CANX, EIF4G1, RAN, RPL30, BSG, NQO1, PAPOLA, IGF2BP3, OGA, INA, RPL22, G3BP2, PLK2, RPL29, LUZP1, NIBAN2, TRIB1, RPS28, ELOVL5, ENO1, RPS16, RPLP0, COL1A2,
ITGAV, UBA52, THBS1, SEMA3C, MT2A, RPS15A, UBE2D3, PLEC, UBE4B, SELENON, SRP9, NT5C2, NACA, EIF3H, SNRNP200, FTL, ARL6IP5, TRAM2, UQCRB, LAMA5, CYCS, DDOST, CD63, PPT1, REEP3,
MSL1, ANXA5, RPL23, AP2M1, RPL35A, NXN, RPL23A, SLC25A5, UHMK1, CLU, RDX, SMURF2, ITGB1, HSP90AB1, TNRC6A, UBE2E1, NETO2, SERINC1, PFN1, CNOT1, DSTN, FBN1, LAMB1, ARF1, PDCD6IP,
HSPA8, PDLIM5, WLS, RPL37A, FERMT2, MAN1A1, TUSC3, TNFAIP1, RPL8, VIRMA, CRABP2, SOX4, DCAF6, CD24, SSU72, EIF2S3, ID3, CSNK2A2, COL4A5, RPS27, BRK1, ERGIC3, SRRM2, RPL10A, EHD2,
GRN, NCOA4, VDAC1, CBX5, IRAK1, DENND2A, HDLBP, TM9SF4, EIF6, RBM25, LAPTM4B, CYP1B1, RPS5, DYNC1LI2, FBXW2, SPARC, PRKDC, PABPC4, RPS20, TNC, DDX6, CTNNB1, MYO1E, SETD5, MATR3,
SEPTIN6, WWP1, P4HB, RPL32, ZMAT3, ATP2A2, RPS17, SUB1, OGFRL1, YWHAG, NAA50, RAP2C, IGF2R, MFAP2, SHC1, PNRC2, FAM120A, SLC16A1, PTPN14, LMAN1, ADAMTS12, PTGER4, RPL18A, RPL9, SLC2A4RG,
RPS27A, RPL14, TMSB4X, ACTG1, MMP2, SH3BGRL3, PRRC2B, H3-3A, KIRREL1, NR3C1, EIF3C, UAP1, RPL19, BGN, RHOA, RPS4X, CCT8, ARF6, EIF3L, GMPS, KIAA0319L, CCT6A, RPSA, NR2F2, CCT5,
LASP1, EIF3I, RETREG2, LGALS1, AHNAK, CTSD, DDX3X, RRAGC, PRRC2C, CLTC, TMBIM6, SPON2, RPS14, ADAM9, TMED10, JAK1, RPL27A, LRPPRC, ACTB, CEMIP2, APP, OLFML2A, EEF1D, POLR2L, RIMS2,
TRAPPC1, PDIA4, TPM3, SLC25A3, RPL13A, TM9SF3, GJA1, PPIB, YME1L1, ATP2B1, RPS2, PXDN, SCRN1, KPNB1, RPS18, ANXA1, RPL21, DAG1, RPL31, TAX1BP3, EIF4B, S100A10, CCN1, UTRN, CALM2,
NAP1L1, TMEM43, RPS10, GNS, UBL3, VIM, ITGA5, RPL6
